# CPC006 A375 24H-methylene blue-10.0

Organism: Homo sapiens
Source: Enrichr library LINCS L1000 Chem Pert
Set type: genes differentially expressed after treatment with a drug or compound
Resource: https://clue.io/

Up-regulated or higher (92):
- CCDC6 (coiled-coil domain containing 6)
- NR0B2 (nuclear receptor subfamily 0 group B member 2)
- GSAP (gamma-secretase activating protein)
- ATP2B1 (ATPase plasma membrane Ca2+ transporting 1)
- ATP11A (ATPase phospholipid transporting 11A)
- TANC2 (tetratricopeptide repeat, ankyrin repeat and coiled-coil containing 2)
- HIGD1B (HIG1 hypoxia inducible domain family member 1B)
- DPM2 (dolichyl-phosphate mannosyltransferase subunit 2, regulatory)
- PIP (prolactin induced protein)
- CHMP4A (charged multivesicular body protein 4A)
- ITGBL1 (integrin subunit beta like 1)
- OAT (ornithine aminotransferase)
- SMC1A (structural maintenance of chromosomes 1A)
- GUF1 (GTP binding elongation factor GUF1)
- PLCE1 (phospholipase C epsilon 1)
- UBQLN2 (ubiquilin 2)
- ARID4B (AT-rich interaction domain 4B)
- CA3 (carbonic anhydrase 3)
- CYP2E1 (cytochrome P450 family 2 subfamily E member 1)
- HLF (HLF transcription factor, PAR bZIP family member)
- CMAS (cytidine monophosphate N-acetylneuraminic acid synthetase)
- OGFRL1 (opioid growth factor receptor like 1)
- OR7A5 (olfactory receptor family 7 subfamily A member 5)
- ENC1 (ectodermal-neural cortex 1)
- CBLL1 (Cbl proto-oncogene like 1)
- GNL3L (G protein nucleolar 3 like)
- DCAF11 (DDB1 and CUL4 associated factor 11)
- ASRGL1 (asparaginase and isoaspartyl peptidase 1)
- ELAVL2 (ELAV like RNA binding protein 2)
- INHBE (inhibin subunit beta E)
- PPP2R5D (protein phosphatase 2 regulatory subunit B'delta)
- APOE (apolipoprotein E)
- RPAIN (RPA interacting protein)
- HIGD2A (HIG1 hypoxia inducible domain family member 2A)
- CYSLTR2 (cysteinyl leukotriene receptor 2)
- ARHGAP33 (Rho GTPase activating protein 33)
- ATXN2L (ataxin 2 like)
- DTX2 (deltex E3 ubiquitin ligase 2)
- MTERF3 (mitochondrial transcription termination factor 3)
- ALDH3A1 (aldehyde dehydrogenase 3 family member A1)
- GABRB3 (gamma-aminobutyric acid type A receptor subunit beta3)
- PGGT1B (protein geranylgeranyltransferase type I subunit beta)
- KLHL27 (kelch like family member 27)
- CRTC1 (CREB regulated transcription coactivator 1)
- NUBP2 (NUBP iron-sulfur cluster assembly factor 2, cytosolic)
- NR0B1 (nuclear receptor subfamily 0 group B member 1)
- STXBP1 (syntaxin binding protein 1)
- DDB1 (damage specific DNA binding protein 1)
- PIP4K2A (phosphatidylinositol-5-phosphate 4-kinase type 2 alpha)
- CEP76 (centrosomal protein 76)
- DGCR6L (DiGeorge syndrome critical region gene 6 like)
- SLC27A3 (solute carrier family 27 member 3)
- ASB4 (ankyrin repeat and SOCS box containing 4)
- TALDO1 (transaldolase 1)
- DGAT1 (diacylglycerol O-acyltransferase 1)
- CDC40 (cell division cycle 40)
- PRCP (prolylcarboxypeptidase)
- KARS1 (lysyl-tRNA synthetase 1)
- NOX4 (NADPH oxidase 4)
- ESR1 (estrogen receptor 1)
- PATJ (PATJ crumbs cell polarity complex component)
- CCR9 (C-C motif chemokine receptor 9)
- GABRA3 (gamma-aminobutyric acid type A receptor subunit alpha3)
- KBTBD2 (kelch repeat and BTB domain containing 2)
- AP1M2 (adaptor related protein complex 1 subunit mu 2)
- DAPK1 (death associated protein kinase 1)
- SASH3 (SAM and SH3 domain containing 3)
- CCL25 (C-C motif chemokine ligand 25)
- BTF3P11 (basic transcription factor 3 pseudogene 11)
- DNAJC9 (DnaJ heat shock protein family (Hsp40) member C9)
- ERG (ETS transcription factor ERG)
- CPD (carboxypeptidase D)
- ARL4A (ARF like GTPase 4A)
- HLTF (helicase like transcription factor)
- ATP6V1F (ATPase H+ transporting V1 subunit F)
- HSPA1L (heat shock protein family A (Hsp70) member 1 like)
- DCAF10 (DDB1 and CUL4 associated factor 10)
- PTK2B (protein tyrosine kinase 2 beta)
- HACL2 (2-hydroxyacyl-CoA lyase 2)
- DDX31 (DEAD-box helicase 31)
- AKR1B1 (aldo-keto reductase family 1 member B)
- DARS1 (aspartyl-tRNA synthetase 1)
- CASP10 (caspase 10)
- NOSIP (nitric oxide synthase interacting protein)
- MPC2 (mitochondrial pyruvate carrier 2)
- BAP1 (BRCA1 associated deubiquitinase 1)
- ENDOU (endonuclease, poly(U) specific)
- AURKA (aurora kinase A)
- JPT2 (Jupiter microtubule associated homolog 2)
- AGRN (agrin)
- PPP1CC (protein phosphatase 1 catalytic subunit gamma)
- ADCY2 (adenylate cyclase 2)

Down-regulated or lower (179):
CLN3, PTPRC, FLJ11292, FLOT1, BAZ2A, CACNA1S, CDKL5, RPN1, GNAQ, KIFBP, SLC35F6, FUBP1, FGFR2, MTA1, CLDN9, CRYBB1, GUCA2B, OXCT1, NENF, ARHGEF10, CPS1, DIAPH1, FCAR, MYL9, TIMM17B,
ACOT13, CDC25A, ATP5PB, COL5A1, PTK2, CHD3, ARSB, ACTR5, AMH, GNB3, HROB, GPR25, ARMC8, ATXN7L1, HNRNPC, TFDP1, CADM4, FRAT1, GMPR2, CLIC4, FRAT2, ARHGDIB, H2AC8, CSGALNACT2, GPX7,
CHL1, ATP5MJ, GMIP, CALM1, ANKRD27, FERMT2, RAB27A, GML, STAT5B, H2AZ2, ANPEP, CASK, DUSP3, MELK, PPWD1, ADO, CHKA, GPLD1, CD47, GPATCH3, H2BC5, APAF1, COA1, ARHGEF40, CDC16,
ARL1, CIC, GSTA1, DKC1, COL4A6, ARSL, ANKRD13C-DT, CD86, GBE1, ENOPH1, DDOST, ATM, ZC2HC1C, IKBKE, WASF3, DBN1, DEGS1, TM9SF3, GK, GYG2, H2BC9, RETREG2, NGRN, DAXX, CES3,
CDC14A, BID, EGFR, ETF1, GTF2A1, DNPH1, PSME2, CNTLN, HMG20B, APPBP2, CDH18, CD84, BACE2, CNIH1, CETP, GFI1B, GTPBP4, COPB2, ADAM5, GUCY1A2, MAPKAPK5, ZNF862, CIAO3, EIF4G1, RRP12,
CASP10, FAM215A, HAUS7, ADCY1, CYP2D6, PAFAH1B3, BTN3A1, PRUNE1, C2CD2, SACK1E, ACTB, NRIP3, GUK1, KHDC4, AMD1, ADGRB3, EIF5A, CDC123, EGFL6, ETV6, FOLH1, GHR, ANKRD36BP2, GRN, CEBPB,
ADAMTS2, RADX, AP4S1, ADCY2, FLAD1, PPID, FGF18, ATP8B4, GABRA5, CNGB3, HBB, CLEC7A, CASQ2, ARHGAP33, CNOT4, CD6, ESRRA, GRK3, ELMO1, FGFR1, LSR, GADD45A, TLE1, ASB1, BMP1,
CENPA, HAMP, DNAJC1, DENND6B
